Organism: Homo sapiens
Source: Enrichr library RNAseq Automatic GEO Signatures Human
Set type: genes differentially expressed between conditions of a GEO RNA-seq study

Up-regulated or higher (250):
ABC7-42404400C24.1, HTR3C, SLC5A4, LYVE1, C10orf67, KANK3, CD93, OTUD1, FAM107A, BP-2189O9.2, KIAA0408, LRRN3, CCM2L, CHRM1, VIPR1, LIN7A, PID1, ASPA, FIG4, STARD9, FRMD3, MYCT1, RTKN2, TMEM100, MCEMP1,
KCNT2, DNASE1L3, SLC24A4, GDF10, ECSCR, STXBP6, TCF21, PRX, GRK5, CCBE1, FCN1, PHACTR1, DISP1, NLRC4, TNNC1, ANKRD1, TEK, ST8SIA6, ARHGAP31, MMRN2, PDE1C, CTXND1, MGAT3, CAV3, SASH1,
CD34, HOXA5, RSPO1, ANGPT4, NCKAP5, SMAD6, OTC, CAV1, JAM2, CNTN6, HSD17B6, ACKR4, RETN, ADIRF, RASIP1, CCDC141, RS1, FABP4, FXYD1, EMCN, KLRF1, BCL6B, PKHD1L1, ADRB1, ADRA1A,
KIF17, SPAAR, GIMAP1, BTNL9, GKN2, CDO1, SHC3, LRRC36, OVCH1, PECAM1, RGCC, CA4, SNRK, SYT15, SGCG, LGI3, ITLN2, RPL13AP17, CD300LG, CAT, FGFR4, RXRG, RASGRP4, STARD13, ANGPT1,
RSPO2, RHOJ, ITIH5, LMO2, DES, NCAPGP2, STARD8, LILRA1, EFCC1, ARHGEF15, ROBO4, CDH5, PTPRB, FHL1, FOXF1, GPIHBP1, ERG, CASS4, PCDH15, ACADL, ST6GALNAC3, C1orf162, SIRPB1, GRIA1, PTPN21,
NOVA2, ADAMTSL3, GPR146, FGD5, F11, GYPE, LDB2, SCUBE1, MASP1, SEMA3G, HHIP, ADCY4, HSPA12B, THSD1, PALM2AKAP2, PEAR1, SPTBN1, SLC6A4, AGER, GPM6A, GCOM1, EDNRB, FCN3, S1PR1, VEGFD,
SPN, NECAB1, RP11-655M14.4, ALKAL2, SERTM1, FLI1, NPR1, ZNF106, SYNC, ARHGAP6, KLF2, INMT, FHL5, GIMAP8, KL, TAL1, AGBL1, CFD, C20orf202, MYZAP, AGTR1, OSCAR, USHBP1, FREM3, SCARA5,
CYYR1, CLEC1A, JPH4, SEC14L6, F8, UPK3B, IL33R, IL3RA, PTPRQ, GPD1, CD36, SOX7, STX11, CALCRL, ADRB2, ADPRH, WWC2, MAMDC2, ECEL1P2, ANGPTL1, HYAL1, PLA2G4F, FAM162B, ADTRP, EPAS1,
CLEC14A, SOX17, CD5L, TNXB, SLC51B, RAMP2, PRKCE, ACVRL1, PCDH12, TRIM71, SLC19A3, RAMP3, NMUR1, CHRM2, FFAR4, AFF3, SLC14A1, CHIAP2, TRHDE, DACH1, DENND2A, ABCA8, VEPH1, TGFBR3, RILPL2,
LIMS2, CD52, KLB, ACACB, GNG11, TUBB1, CLIC5, AFAP1L1, MYOC, SLC46A2, CAVIN2, ADAMTS7P3, ESAM, HIGD1B, CCDC85A, GLIPR2, RXFP1, EMP2, TIE1, ADAMTS8, CLEC12A, CD300LF, CLEC3B, DPEP2, CPB2

Down-regulated or lower (250):
KPNA2 SYNJ2 MKI67 COL3A1 CALU GAPDH EME1 CILP2 SGPL1 KDELR2 CENPL CHAF1B TIMCC DEPDC1B PDK1 PDIA6 UHRF1 ZC3HAV1L PARP1 COL1A1 HDGF CDC20 HSPE1 POLR1C ORC1
DKC1 CBX3 MORC2 IQANK1 CDCA3 NME1 LRRC59 P4HA3 DLGAP5 PLK1 DEPDC1 CCDC150 RMI2 CDK1 P3H4 SFXN1 THY1 ADM2 GREM1 EFNA3 KIF14 PPAT SALL4 E2F8 PMM2
ENO1 OR51E1 CDCA5 NME2 GNL3 P4HB TNFRSF21 FLAD1 XPO5 MND1 LDHA BUD23 ECT2 SERPINH1 CCT3 TOP6BL RCCD1 KIF20A PRDX4 MEX3A CHEK1 MCTS1 COL10A1 MSTO1 MYO19
COL5A2 GINS1 XPR1 CDCA8 EFNA4 NONO RCC1 SPINK9 EPN3 STIL SNRPE PPIL1 ERO1A DNA2 ANLN HELLS RRM2 NEIL3 PLOD2 TSACC SOX4 RAB26 FIRRM TMEM182 SLC2A5
NET1 PLPP2 SPAG4 HROB MRPL3 FIGNL1 URB1 NUF2 CCDC34 TIMM8A MAGED1 CENPA RAD54L UTP25 DONSON OCIAD2 TEDC2 MARCKSL1 SIX4 XRCC2 RASAL1 HNRNPA3P9 CDC45 SKA3 CKS1B
CSTF2 CDC25C CCT6A TUBA1C PDIA4 PIMREG BCL9 MSI2 GTSE1 MORF4L2 CCNA2 FAP TPI1 VMP1 SULF1 NEK2 SPP1 KNTC1 SGO1 PKM MCM4 UBE2T AC011290.5 KIF26B COL5A1
COL1A2 DSP MAD2L1 SAPCD2 PAICS SRPRB LGR4 PPME1 ILF2 HMGB3 EIF3B ATAD2 CCNB1 RDM1 BIRC5 NCAPG SPATS2 BAIAP2L1 NUP155 SLC2A1 TPX2 POLE2 KNOP1 ZFP69B RALGPS2
PERM1 BZW2 UBFD1 TOP2A PPP1R14B CENPF GARS1 P3H1 SMUG1 NCAPG2 GGCT TMEM177 RP11-173M1.5 IGFBP3 IQGAP3 AURKB SPAG5 CLSPN SPRED3 JPT2 EXO1 SPTBN2 TIMELESS HYOU1 NARF
KDM5B GPI SPC25 HJURP THBS2 GBA1LP DDX12P HEATR1 PCLAF PYCR1 NPM3 CTHRC1 POLR2D TIMP1 CKAP4 CDC6 ALDH18A1 OTX1 HSPD1 GINS2 ERCC6L DYNLT2 CDKN3 DDX56 RPS10-NUDT3
C1QTNF6 MCM10 POSTN PIAS3 BUB1B ESCO2 KIF4A CEP55 TPBG KHDC4 GOLM1 KIF2C HMMR ZWINT SRPK1 FAM220A GMPPA DNAH14 SHMT2 POLR2H CCT5 PRC1 DLG5 NIPSNAP1 DCAF13

Gene set: Generation Rnaseq Non-Small Lung GSE81089 1
Study: GSE81089
